Organism: Homo sapiens
Source: Enrichr library LINCS L1000 Chem Pert
Set type: genes differentially expressed after treatment with a drug or compound
Resource: https://clue.io/

Up-regulated or higher (54):
CHMP2B HNRNPA3 TGFB3 SLC26A1 IGF1R ARID4B PAFAH1B3 ADH5 DNAJC9 CBFA2T2 CLTA EP400 TANC2 GNB5 LAMB4 MSH6 PIGF CACYBP ASB4 ARHGAP28 DLGAP1 CA12 IDH1 BATF CIZ1
CCND1 NOTCH1 CRK ATP9A GMNN DSG2 GPR12 TENT4A JUN RREB1 FRZB NAXD CLCNKB GATA2 IL6ST OPRM1 TALDO1 TMT1A CDK2 CYP2R1 CDV3 ATG12 AKR1C1 GCLC DLD
PTGER4 APLNR CHRDL1 HNRNPH2

Down-regulated or lower (22):
ABHD2, ADCK2, AGK, APMAP, BAHCC1, BHMT2, BTBD3, CCDC81, CEND1, DKK3, DPY19L2P2, DSP, ELK4, EPS8L2, FAM120A, HLA-DRA, KCNK15, NOP14-AS1, NRCAM, PTPRF, RBKS, TMCO1

Gene list: CPC004 VCAP 6H-chlorprothixene hydrochloride-10.0
